JAK3 knockdown 96h MCF7
Homo sapiens, Enrichr library L1000 Kinase and GPCR Perturbations

Set type: genes differentially expressed after knockdown, knockout, mutation or overexpression of the named gene
Resource: https://clue.io/

Up-regulated or higher (300):
DPYSL4, CACNA1I, KIR3DS1, TTC22, PRY, CHML, ACTR6, SLC25A6, INE1, HPSE2, MAP2K7, UNC13A, PVR, ARFIP1, OR3A2, FLJ13224, TBX5, TPT1, STEEP1, KCNH1, OR7C1, HNF1A, BOK, DCAF13, CHST8,
TEX13A, CHRNB3, L3MBTL1, GAS8-AS1, NALF2, RPS28, ADGRD2, IL21, H2BC13, INSRR, PKNOX2, EPB41L5, TTC38, SNX27, DCLK2, GCNT4, ADAM20, STARD8, NGB, DIAPH2-AS1, LOC100129648, ADAMTSL4, BAZ2A, BRSK2, TNP2,
PMCHL1, ADCYAP1R1, NOVA2, CEBPE, TMSB4Y, DKKL1, SAA3P, TBKBP1, SNAI1, MCF2, SLC9A5, ARHGEF10, AMELY, EDA, FES, TMPRSS15, ALDOA, FRS3, NTN3, TRIM48, AGFG1, EEA1, TGOLN2, VAC14, MOCS1,
KIR3DL1, CAPN10, CARD14, HOXA3, GRIN2A, TBX4, CLCN6, RPL17, PROP1, TRPV6, ERICH1, MS4A5, GABRB3, RPS3A, PPIEL, DOCK5, PVT1, RARB, IKZF4, SLC66A3, KCNC2, AAK1, HABP4, TRIM17, NAGPA,
H2AC4, UTF1, IL1RAPL2, KCTD17, SEC14L4, SLC12A4, LMF1, ELL, ADRA1A, PLK3, RCVRN, CNPY4, IBA57, PIN1P1, ARPIN, ZNF574, TSPY1, TK2, RTCA, FOXN1, TSBP1, RPL3, SIGLEC6, NGDN, RAB40AL,
GPR75, SLC66A1, OR1F1, NCAM1, MEAK7, NTSR2, PRDM2, NDUFAF5, INPP4A, LOC440792, IL3, MINAR1, HNRNPA1, NACA, OMP, TRIM62, NOP14-AS1, GJC2, ARL4D, ZCCHC14, MGAT5, GRIN2C, KCNB2, CCDC25, CCDC134,
VDAC1, LCOR, APOL5, KLHL35, ADGRF1, NOX3, ZFR2, PCDHA2, C13ORF41, TEX2, SRRM1, CDKL5, LY6G6E, FRMPD4, CASP10, PEF1, CTAGE1, CD24, ABCB9, CYTH3, SMAD6, ZNF550, DKFZP434C153, PRDM5, KRT8,
NEU2, KCNQ4, OPRL1, TSPAN9, ACKR2, PADI4, NR2C2, PPY2P, CCDC82, PICK1, KLF17P1, GABRR2, APC2, FOXP3, OR7E19P, SLC38A7, SPIN2A, REEP4, TNNI3K, SBNO1, OR2F1, KAZALD1, CYRIB, OR2J2, LOC145678,
AQP6, NEUROG3, GPR12, NSD3, TM9SF3, WAS, ADRB1, SYT12, MVK, TRIM46, DHDDS, ASB1, MSI1, HRH3, NUDT7, GJA8, ABCC10, EPO, UQCRQ, PRG3, KCNJ5, OR10C1, ARMCX4, FKBP6, JPH2,
TAF1, ZNF79, MUSK, OR10H2, H3C11, ATP2B3, SEMA3D, RPL18, SARDH, SLC25A4, GRM1, ESRRA, RXFP3, GNAT1, SLC19A4P, MIF, ACVR1B, PRRG1, CHRND, HAND2, POU6F1, ADCY8, PYGO1, RGS14, OCRL,
RPS16, RPA4, PDCD1, GRIK4, CRHR2, CST8, PABPC1, ITGB1, RCE1, DHRS7, IDH1, H4C13, LOC100507164, GTPBP1, NFE2L2, RAB40A, NEUROD4, DPF3, ACOX3, P2RX2, NHLH2, SCN10A, GDF5, CYLC1, PNPLA2,
PIAS1, PRKN, OBP2A, TAS2R16, TNXB, CCDC9, CACNA1B, ZNF132, EYA3, LDHA, HIC1, IGH, HAAO, RNF6, DELEC1, GNA11, DLGAP1, MTMR8, PSG11, FOXB1, MSH4, THRA, TACR1, H4C2, PIWIL2

Down-regulated or lower (300):
HLA-DOA, RAB11FIP3, AP4M1, ATP6V0A2, RNF31, SP4, RAD51B, DGCR6L, INSL5, ZNF219, CEP97, PDPR, CD6, MYLK3, FGF22, RECQL5, ALOX15, PAPOLB, ANKS1B, GLT8D1, RPRM, TREML2, PEX16, INTS15, KCNK7,
SLCO5A1, DUSP13B, MAU2, GPR137, LAG3, ZSCAN12, N4BP2L2-IT2, SIM2, NRAP, LRRC23, BTG4, PMS2P3, VARS1, OR5I1, SHANK1, CES3, CACNB1, NONO, TLE3, IMPG2, CA5B, TLR8, BARX2, HTR1A, MSH6,
SMG7-AS1, RIPK1, TMEM94, DNAH9, VPS53, POU4F3, ATP2C2, SACK1E, RPL13A, TRAF4, KRT35, TPSG1, LOC100131298, LGALS13, VCPIP1, IBTK, MROH9, GPR50, WRAP53, ADAMTS13, ZNF668, CYP20A1, TAS2R14, ZNF235, RPL24,
HAP1, UBAC1, THAP3, LIMD1, OTUB2, TOP3B, HEXA-AS1, SNX29P2, F2RL3, CRYBA4, PPEF2, GP6, LOC100287590, ANK1, HSPA1L, LHX6, RPL3L, ZNF493, RPL11, FLJ11710, TRMT2A, PARVB, JHY, ZNF324B, LINS1,
DNAH17, CD4, ZNF484, SLC25A13, RFX3, FBXO11, UBE2D4, CAST, TADA3, NIT1, CELSR1, TMC7, TOP3A, FOXD2, ZNF292, LOC100131510, SNX29, SUGP1, CEP250, CFAP74, CPNE3, BRF1, ETV3, MGC4859, NCKIPSD,
TLL1, ABI2, LOC257152, GLRA3, AKIRIN2-AS1, DDR1, VHL, SMG9, RNGTT, CNTN5, RAN, DYRK1A, GJA9, TNFRSF4, UIMC1, RBMY2FP, CIITA, CFAP46, SMIM2, EID1, CD40, TASOR, PMCH, ZC3H7B, DLEC1,
TTTY2, BTBD1, EPHA2, PTH, ENTPD7, POLL, LRRC37BP1, HLA-DQA1, SMARCB1, BTF3, MAP2K2, NOS2, BPNT1, NFX1, ZNF221, FNDC11, SLC12A3, SCNN1G, DDX49, TAF6L, THOC5, MYL3, SLAMF8, PPP2R2D, HOXD12,
COPE, RBM34, TRIP11, GVINP1, RASGRF1, NFYA, CCDC28B, BRD3OS, OR7E24, PIK3C3, SYNPO2L, GNRHR, DNAI2, TCF3, GUCA1B, FSHR, REL, CYP2F1, SRCAP, MYOZ3, CFTR, KRTAP4-7, OSGIN2, ZNF688, ECEL1,
BAIAP3, ZZEF1, POLG, MYO15A, KRT18, LOC100127886, DENND2D, PKD1L1-AS1, PCDH11X, ODF2, SSTR1, TP73, DGKE, DRC3, IL18RAP, BPESC1, CEP85, SLC25A21, ZNF154, RBBP9, QTMAN, HOXC11, PIK3R2, OCEL1, SEC14L3,
PMS2P2, ZNF81, PLEKHG6, AGGF1, TBX6, GP5, QPCTL, CABP5, TRAF1, USH2A, RARG, ZNF355P, IFT27, LOC400084, ADORA1, PSIP1, SMARCA2, WDR25, CDON, RSPH14, FBXO4, SLC35A1, ADGB, MUC5AC, COLQ,
PPP1R2, CHTOP, CHAF1B, RPL36AL, LOC100287483, BTC, HLA-DRB6, PMFBP1, HMG20B, LOC730227, SETDB1, KRT83, KRT36, PRPSAP2, CACNA1S, SRP72, KRT84, APBA3, EFCAB11, TRIM15, KRT85, WAPL, LMTK2, IL27RA, IFNA10,
CHRNA6, CNGB1, MYO7B, KIAA1661, NHERF4, SSX7, PPP1R3A, DTX3, VAV2, CDK13, ACOXL, MTNR1A, MTG1, HR44, LRAT, CCDC33, DTX2P1-UPK3BP1-PMS2P11, SCNN1D, IGKV1D-8, CALML3, PLA2G10, NXPH4, FLOT2, POU6F2, SLC6A6
